Set: CRCGN008_HEPG2_24H:C15
Species: Homo sapiens
Database: Harmonizome dataset Carcinogenome Chemical Perturbation Carcinogenicity Signatures
Description: bromodichloromethane 10.05 um perturbation at 24 h in HEPG2 (Carcinogenome)
Set type: small molecule perturbation
Association: gene-small molecule perturbation associations by differential expression of gene following small molecule perturbation
Measurement: gene expression by L1000 assay

Increased expression (61):
- CHN1 (chimerin 1)
- E2F2 (E2F transcription factor 2)
- CARMIL1 (capping protein regulator and myosin 1 linker 1)
- AMDHD2 (amidohydrolase domain containing 2)
- HOXA10 (homeobox A10)
- SMIM40 (small integral membrane protein 40)
- ATP11B (ATPase phospholipid transporting 11B (putative))
- EGF (epidermal growth factor)
- PRR15L (proline rich 15 like)
- CCL2 (C-C motif chemokine ligand 2)
- MAP7 (microtubule associated protein 7)
- ANO1 (anoctamin 1)
- CDCA4 (cell division cycle associated 4)
- GNAI1 (G protein subunit alpha i1)
- HLA-DRA (major histocompatibility complex, class II, DR alpha)
- EPHA3 (EPH receptor A3)
- CCNF (cyclin F)
- CPNE2 (copine 2)
- HOXA10-HOXA9 (HOXA10-HOXA9 readthrough)
- NFATC4 (nuclear factor of activated T cells 4)
- JADE2 (jade family PHD finger 2)
- ECH1 (enoyl-CoA hydratase 1)
- NSDHL (NAD(P) dependent 3-beta-hydroxysteroid dehydrogenase NSDHL)
- ADGRA2 (adhesion G protein-coupled receptor A2)
- RNF32 (ring finger protein 32)
- ECT2 (epithelial cell transforming 2)
- TFAP2B (transcription factor AP-2 beta)
- DNAJC15 (DnaJ heat shock protein family (Hsp40) member C15)
- BTNL3 (butyrophilin like 3)
- CASP10 (caspase 10)
- CENPS-CORT (CENPS-CORT readthrough)
- PPP1R2C (PPP1R2 family member C)
- CD1D (CD1d molecule)
- PPEF1 (protein phosphatase with EF-hand domain 1)
- DDAH1 (dimethylarginine dimethylaminohydrolase 1)
- HPSE2 (heparanase 2 (inactive))
- DDX42 (DEAD-box helicase 42)
- ZNF189 (zinc finger protein 189)
- TACO1 (translational activator of cytochrome c oxidase I)
- ONECUT2 (one cut homeobox 2)
- ARHGEF26 (Rho guanine nucleotide exchange factor 26)
- DNMBP (dynamin binding protein)
- NDNF (neuron derived neurotrophic factor)
- TUBAL3 (tubulin alpha like 3)
- CTNNA3 (catenin alpha 3)
- CEP152 (centrosomal protein 152)
- DNASE1L3 (deoxyribonuclease 1L3)
- SPATA31C1 (SPATA31 subfamily C member 1)
- PIWIL1 (piwi like RNA-mediated gene silencing 1)
- GPN2 (GPN-loop GTPase 2)
- NBPF3 (NBPF member 3)
- APOC3 (apolipoprotein C3)
- KNG1 (kininogen 1)
- IKZF1 (IKAROS family zinc finger 1)
- KIF20A (kinesin family member 20A)
- ARID3B (AT-rich interaction domain 3B)
- SLC30A10 (solute carrier family 30 member 10)
- PRM2 (protamine 2)
- CCDC85C (coiled-coil domain containing 85C)
- HEPH (hephaestin)
- YBX2 (Y-box binding protein 2)

Decreased expression (38):
- PCNA (proliferating cell nuclear antigen)
- SLC7A5 (solute carrier family 7 member 5)
- DNM1L (dynamin 1L)
- LDHD (lactate dehydrogenase D)
- FASTKD5 (FASTK mitochondrial RNA regulator 5)
- IARS2 (isoleucyl-tRNA synthetase 2, mitochondrial)
- TLCD3A (TLC domain containing 3A)
- ADI1 (acireductone dioxygenase 1)
- TWF2 (twinfilin actin binding protein 2)
- HLA-DMA (major histocompatibility complex, class II, DM alpha)
- RNF167 (ring finger protein 167)
- DDRGK1 (DDRGK domain containing 1)
- ERC2 (ELKS/RAB6-interacting/CAST family member 2)
- PECR (peroxisomal trans-2-enoyl-CoA reductase)
- TMEM230 (transmembrane protein 230)
- DERA (deoxyribose-phosphate aldolase)
- NSFL1C (NSFL1 cofactor)
- TXNDC9 (thioredoxin domain containing 9)
- CLTB (clathrin light chain B)
- PTPRM (protein tyrosine phosphatase receptor type M)
- MAVS (mitochondrial antiviral signaling protein)
- CASP3 (caspase 3)
- HSPA8 (heat shock protein family A (Hsp70) member 8)
- NRIP1 (nuclear receptor interacting protein 1)
- CSNK2A2 (casein kinase 2 alpha 2)
- IDH3B (isocitrate dehydrogenase (NAD(+)) 3 non-catalytic subunit beta)
- CDS2 (CDP-diacylglycerol synthase 2)
- DUSP14 (dual specificity phosphatase 14)
- ESF1 (ESF1 nucleolar pre-rRNA processing protein)
- NOP56 (NOP56 ribonucleoprotein)
- FKBP1C (FKBP prolyl isomerase family member 1C)
- CD9 (CD9 molecule)
- CRNKL1 (crooked neck pre-mRNA splicing factor 1)
- IFRD2 (interferon related developmental regulator 2)
- WWC2 (WW and C2 domain containing 2)
- BTG3 (BTG anti-proliferation factor 3)
- METTL18 (methyltransferase 18, RPL3 N3(tau)-histidine)
- SNRPB2 (small nuclear ribonucleoprotein polypeptide B2)
